Organism: Homo sapiens
Source: DSigDB
Evidence: expression signature from Connectivity Map microarrays

Down in HL60 cells (1):
- SLC16A3 (solute carrier family 16 member 3)

Up in PC3 cells (1):
FGF13

Compound: betahistine
